Organism: Homo sapiens
Source: Harmonizome dataset LINCS L1000 CMAP CRISPR Knockout Consensus Signatures
Set type: gene perturbation
Association: gene-gene associations by differential expression of gene A following perturbation of gene B
Measurement: gene expression by L1000 assay

Increased expression (249):
GNAS, PROM1, C3, SFRP1, TFPI2, PRAME, GREB1, EEF1A2, NIBAN1, TACSTD2, DEPTOR, TCN1, HSPB8, VCAN, RPS4Y1, ALDH1A1, MYBPC1, CX3CR1, IFI16, APOD, ABCA8, HBB, ALOX5, SRPX, MX1,
RGS4, CXCL8, IRS2, COL15A1, LDB3, GALNT7, RARRES1, GULP1, ADAMTS1, OXTR, IL6, TLE4, DCN, TNNC1, KDM5D, LTF, PTGIS, G0S2, ANXA1, DKK1, LAMC1, UCP2, TSPYL5, LGALS3BP, MKNK2,
KCNJ16, NR2F2, CYBA, EGR3, AKAP12, TRIM22, TFF1, FHL1, VLDLR, ADAMTS5, CYP1B1, GABRP, GABARAPL1, SLC19A2, MT1E, MAGEA3, GAS7, AOX1, PABPC4, SCD5, BAG3, RNASET2, EIF1AY, TNFSF10, ALDH1A3,
ADGRL2, OPTN, PTK2, ZMAT3, S100A8, NRXN3, SLC24A3, ARMCX1, FILIP1L, PEG3, ANXA3, RRAGD, PNMA8A, PSAP, MT1HL1, HSPA1A, NRCAM, GYPC, LCN2, MYH10, MT1F, DLK1, MT1X, MYL6B, SPOCK1,
MYOF, SLPI, SPARC, FGF13, PPM1H, EGR2, ARHGAP6, GOLGA8A, LAMA2, MEG3, CCNG1, DEFB1, SVIL, CST3, CRYAB, PLAAT3, BIN1, CHRDL1, TPD52L1, MT1G, EGR1, MNDA, ASRGL1, PELI2, NCAM1,
LAMB1, GYG1, CFI, ACSL1, SYNGR3, MGP, FMO2, SMPX, FLRT3, COQ8A, MAP1LC3B, SYNE3, ARID4A, MAGEA12, FAM171A1, GPRC5B, C7, ACTN2, C14orf132, ZNF106, ADCY1, SOBP, FOSB, UCHL1, SELL,
PNMA2, CAPN3, NRN1, MMP7, MSMB, GALNT12, EGFL6, MT1H, BTG2, MFAP5, HOMER1, EIF5A, KLK11, CDKN1A, DTX4, WIPI1, SSPN, LARP6, GAS1, KLHL41, FAXDC2, PLLP, CACNA1D, CD55, CFB,
ARMCX3, RGS5, GAB2, THBS2, PLCB4, MLXIP, MME, SEMA3C, SERPINA3, MVP, GPD1L, IL1R1, ANXA11, LZTS3, IGFBP2, DNAJB4, IGFBP5, MEIS1, MSRB2, ARHGEF6, GOLM1, OGN, HERC5, VPREB1, CXCL12,
SOX11, PRRG1, CKMT2, TMSB15A, MYRF, ATF3, TIMP1, RNF144A, PPP1R9A, SYNM, SGK1, GRIA2, OAS2, RPS6KA2, ATP1A2, TNNT1, SERPINA1, NAV3, RET, MS4A4A, CSGALNACT1, PDLIM5, OPHN1, CRISP3, MYL2,
RAB11FIP1, NLGN4X, COX7A1, BMP7, ADAM10, LMCD1, ZFPM2, BTBD3, DHTKD1, MAGED1, GFPT2, GALC, MYOZ2, SLC2A10, CAND2, STXBP6, MS4A3, MT2A, PHYH, MITF, ADAM22, RBMS1, ITIH5, RGS10

Decreased expression (249):
CXCL14, S100A2, NVL, PCK1, MAP7, ID1, FGFR3, CD9, EIF1AX, RPA3, COMP, FST, ZNF395, TMEM45A, SLC38A1, TOX3, CXCL9, EPHB2, CD40, CXADR, TMEM14A, COXFA4L2, DSP, MMP12, CA12,
SDC1, SDC2, FABP1, SLC37A4, SMC1A, CREB1, PGAM1, NFATC3, PRDX4, ID3, KRT14, DDX39A, KRT16, ADIRF, USP7, CRLF1, DEGS1, EGLN3, DCK, YEATS4, SEPTIN10, NELL2, ZDHHC6, CLCA1, PON3,
BPHL, ENO1, PLPP3, CNIH4, ID2, RBM3, NSL1, ELN, FABP5, SOWAHC, HMGB2, MRPL2, FASTKD3, HPR, SPINK5, LYPD3, CALML3, HPRT1, APOM, CALML5, EZR, ADK, RPS5, SFN, TOB1,
ITGA6, ACOX2, SRD5A1, SERPINB5, AKR7A2, LTBP1, PSMD10, SLC39A8, AKR7A3, MRPL13, AUTS2, TMEM14B, RGCC, INHBB, MAD2L1, CHMP6, PRDX2, RNF5, CD52, TIMP3, CDCA4, TUBA4A, GGH, POLG2, TPD52,
PALLD, HLA-DQB2, LGALS4, ENO2, PPP1R3C, LSM2, DNASE1L3, TDP2, GJA1, LORICRIN, CTNND1, KRAS, KRT6B, HSD17B8, POLR2L, FSCN1, DDC, INSM1, PERP, SNX7, SGPP1, NDRG1, GSTO1, ENPP1, ALDOA,
HMGCS2, IGFBP1, GAPDH, FRZB, LRRC15, ACD, MSMO1, BTG3, SNRPG, SPINK2, PDCD10, PSPH, EPHX2, RAPSN, CBR4, FASTKD1, CXCL11, GSTT1, STAP2, IL7, PDE4D, CDKN3, OIP5, SNAI2, TXN,
NQO2, SDHAF3, KRT5, SEMA3F, TMEM106C, IMPA2, DACH1, CNOT7, AQP3, VCAM1, SHLD2, DEK, BIRC5, PIPOX, RNASEH2A, GLOD4, H2AZ1, GADD45GIP1, TLCD3A, SKP1, ATP7A, LYPLA1, KRT1, FERMT1, ACTL6A,
PKP1, SPRR1A, DSC1, FGFR1, PDK3, DTYMK, FAM162A, LEPROTL1, MEA1, HMGN5, ADORA2B, TPSAB1, PIR, RBX1, CCNA2, RARRES2, TFAM, VKORC1, KRT2, HTRA1, PRMT3, ARL4A, COMMD8, AURKA, ITGB3BP,
NME1, AIMP1, XIC, CDK1, PBK, CST7, CD8A, MBL2, NDUFB6, PPP1R14B, DAD1, SPOCK2, KRT20, TEX30, NDUFB7, ITGAE, MSN, DLEU1, ID4, GCK, KCTD5, MTERF3, SLAMF7, PLS1, SHB,
CDHR5, ABCD3, TXNDC9, THAP7, ASF1A, SQLE, ACAN, DSG1, ZWILCH, NOL11, PEX2, GBA3, MUC2, NUDT1, TMX1, DSTN, CGRRF1, CRABP2, NUP54, RHOB, SPRR1B, AGPAT5, TXNDC15, IFNAR1

Gene list: TRAPPC13
trafficking protein particle complex 13.  (NCBI Entrez Gene Database, 80006)
Link: https://ncbi.nlm.nih.gov/gene/80006
